Organism: Homo sapiens
Source: CM4AI KOLF21J CRISPRi Gene Perturbation Atlas, Harmonizome

Up-regulated genes (215):
ABCA9, ACAA1, ACSM5, ACSS2, ADGRF1, AMBN, ANGPTL8, ANKRD20A1, ANKRD60, ANO10, ANXA13, ARHGAP42, AWAT1, AWAT2, BFSP2, BOLA2, BTN2A2, C2CD4D, C5orf46, C9orf50, CACNG1, CARD16, CCL17, CD19, CD27,
CES3, CFAP276, CFB, CHRM4, CLDN14, CNTFR, COX6A2, CPB1, CRYBB2, CTNNAL1, DBX2, DDX28, DLG2, DNAH8, DRC11L, DUSP29, ELMOD3, EMX2, EPX, FAAH2, FAM153A, FAM228A, FAM229A, FAM53B, FFAR4,
GABRG1, GBA1, GCM1, GDA, GFI1B, GLUD2, GOLGA6A, GPX5, GRK1, GUCY1B1, GZMM, H2BW1, HDHD3, HLA-DQA1, HMGCS2, HRCT1, IBA57, ITGAE, JAML, KCNS1, KCTD12, KIAA0232, KRTAP12-1, LCN12, LGALS2,
LHFPL7, LIMD1, LMX1A, LMX1B, LOC114841035, LOC124903372, LONRF3, LORICRIN, LPO, LRRC55, LRRC74B, LRRK2, LTB4R2, LY6H, LY6K, MAGEB3, MAGED4, MAP3K7CL, MB21D2, MBOAT4, MCM10, MED12L, MGP, MICALL1, MPL,
MS4A18, MTMR11, MUC17, MYO1A, NKX6-1, NMUR1, NOX3, OCM, OR1M1, OR2A25, OR51I1, OTOP3, OXER1, P2RX2, PABPC1L2A, PALD1, PAX7, PCDH12, PCDHB10, PCDHB6, PCDHGA2, PCGF5, PCNA, PGAM4, PNOC,
POTEF, POTEI, PPP1R12A, PRLHR, PRR29, PRSS21, PRSS36, PTCHD1, PTCRA, PTPN22, RASL11A, RBM6, RBMXL2, RDH5, RGS21, RLN1, RNF145, RNF183, ROPN1L, RPS6KA6, S100A10, SAMD9, SCGB1A1, SCGN, SCRT2,
SDC3, SELPLG, SH2D1B, SHC1, SIRPG, SLC15A5, SLC35G6, SLC40A1, SLC43A2, SLC7A4, SLC7A5, SLIT2, SMPD1, SPATA25, SPINK6, SPINK9, SPMIP7, SPNS2, SRMS, SSBP3, SSMEM1, ST18, STX11, SULT6B1, SYT15,
TBC1D26, TBXT, TDRD9, TEX101, TEX13C, TEX38, TEX48, TFEC, THAP7, THUMPD1, TIMM50, TLR1, TM4SF1, TMEM132C, TMEM176A, TMEM178B, TMEM191B, TMEM217, TMEM272, TMPRSS11D, TPSD1, TRIM6, TSC22D2, TTLL8, TYROBP,
UBA3, UBA7, UBE2K, UTS2B, WDFY4, WNT16, XK, YPEL4, ZBED3, ZGPAT, ZNF365, ZNF534, ZNF660, ZNF98, ZSCAN4

Silenced gene: C2orf69
